# CRCGN015_MCF10A.TP53.M_24H:K12

Organism: Homo sapiens
Source: Harmonizome dataset Carcinogenome Chemical Perturbation Carcinogenicity Signatures
Set type: small molecule perturbation
Association: gene-small molecule perturbation associations by differential expression of gene following small molecule perturbation
Measurement: gene expression by L1000 assay

wortmannin 1.11 um perturbation at 24 h in MCF10A.TP53.M (Carcinogenome)

Increased expression (108):
- E2F2 (E2F transcription factor 2)
- UBQLN2 (ubiquilin 2)
- IL1B (interleukin 1 beta)
- MAMLD1 (mastermind like domain containing 1)
- HOXA5 (homeobox A5)
- STAP2 (signal transducing adaptor family member 2)
- MEF2C (myocyte enhancer factor 2C)
- CXCL2 (C-X-C motif chemokine ligand 2)
- HYOU1 (hypoxia up-regulated 1)
- UGDH (UDP-glucose 6-dehydrogenase)
- RAB31 (RAB31, member RAS oncogene family)
- TNIP1 (TNFAIP3 interacting protein 1)
- BPHL (biphenyl hydrolase like)
- TPM1 (tropomyosin 1)
- SLC25A14 (solute carrier family 25 member 14)
- TSEN2 (tRNA splicing endonuclease subunit 2)
- COMP (cartilage oligomeric matrix protein)
- IGHMBP2 (immunoglobulin mu DNA binding protein 2)
- FGF17 (fibroblast growth factor 17)
- MYL11 (myosin light chain 11)
- CASP7 (caspase 7)
- MTA2 (metastasis associated 1 family member 2)
- CDC45 (cell division cycle 45)
- SPEF1 (sperm flagellar and cilia associated 1)
- ITPKA (inositol-trisphosphate 3-kinase A)
- PTGS2 (prostaglandin-endoperoxide synthase 2)
- CDCA4 (cell division cycle associated 4)
- DGKI (diacylglycerol kinase iota)
- MYBPH (myosin binding protein H)
- MTSS2 (MTSS I-BAR domain containing 2)
- MTA1 (metastasis associated 1)
- PXDNL (peroxidasin like)
- MMP17 (matrix metallopeptidase 17)
- SMAD3 (SMAD family member 3)
- FHL2 (four and a half LIM domains 2)
- MROH7 (maestro heat like repeat family member 7)
- TSNAXIP1 (translin associated factor X interacting protein 1)
- KIF17 (kinesin family member 17)
- MYC (MYC proto-oncogene, bHLH transcription factor)
- CNPY3 (canopy FGF signaling regulator 3)
- NXN (nucleoredoxin)
- WNT5B (Wnt family member 5B)
- CHRNE (cholinergic receptor nicotinic epsilon subunit)
- SQOR (sulfide quinone oxidoreductase)
- CXCL3 (C-X-C motif chemokine ligand 3)
- MTM1 (myotubularin 1)
- CACNG1 (calcium voltage-gated channel auxiliary subunit gamma 1)
- SCCPDH (saccharopine dehydrogenase (putative))
- PRM2 (protamine 2)
- GPR17 (G protein-coupled receptor 17)
- PYGM (glycogen phosphorylase, muscle associated)
- ACTL7B (actin like 7B)
- GRAPL (GRB2 related adaptor protein like)
- BCAN (brevican)
- AGR2 (anterior gradient 2, protein disulphide isomerase family member)
- GPR25 (G protein-coupled receptor 25)
- TUBB6 (tubulin beta 6 class V)
- CCND1 (cyclin D1)
- ST6GALNAC2 (ST6 N-acetylgalactosaminide alpha-2,6-sialyltransferase 2)
- CCKAR (cholecystokinin A receptor)
- MEGF6 (multiple EGF like domains 6)
- GDI1 (GDP dissociation inhibitor 1)
- PWP1 (PWP1 homolog, endonuclein)
- CSDC2 (cold shock domain containing C2)
- FGF6 (fibroblast growth factor 6)
- DENND4B (DENN domain containing 4B)
- PRDM8 (PR/SET domain 8)
- UBE2L6 (ubiquitin conjugating enzyme E2 L6)
- JRK (Jrk helix-turn-helix protein)
- NECAB2 (N-terminal EF-hand calcium binding protein 2)
- RBMX2 (RNA binding motif protein X-linked 2)
- CRB1 (crumbs cell polarity complex component 1)
- CDKN1B (cyclin dependent kinase inhibitor 1B)
- MYF6 (myogenic factor 6)
- MOK (MOK protein kinase)
- CATSPERG (catsper channel auxiliary subunit gamma)
- GDF2 (growth differentiation factor 2)
- RAB3D (RAB3D, member RAS oncogene family)
- DNAAF11 (dynein axonemal assembly factor 11)
- CHAD (chondroadherin)
- GAS6 (growth arrest specific 6)
- ELF4 (E74 like ETS transcription factor 4)
- CDC25B (cell division cycle 25B)
- BAMBI (BMP and activin membrane bound inhibitor)
- ODF1 (outer dense fiber of sperm tails 1)
- CHRND (cholinergic receptor nicotinic delta subunit)
- MYBBP1A (MYB binding protein 1a)
- PHKG1 (phosphorylase kinase catalytic subunit gamma 1)
- DRC3 (dynein regulatory complex subunit 3)
- RABIF (RAB interacting factor)
- NGF (nerve growth factor)
- KCNJ10 (potassium inwardly rectifying channel subfamily J member 10)
- SLC26A1 (solute carrier family 26 member 1)
- HSPA5 (heat shock protein family A (Hsp70) member 5)
- APOBEC2 (apolipoprotein B mRNA editing enzyme catalytic subunit 2)
- AZU1 (azurocidin 1)
- SCN5A (sodium voltage-gated channel alpha subunit 5)
- TOM1L2 (target of myb1 like 2 membrane trafficking protein)
- WNT1 (Wnt family member 1)
- PEX10 (peroxisomal biogenesis factor 10)
- VAT1 (vesicle amine transport 1)
- SLC13A4 (solute carrier family 13 member 4)
- PUF60 (poly(U) binding splicing factor 60)
- TWNK (twinkle mtDNA helicase)
- HEYL (hes related family bHLH transcription factor with YRPW motif like)
- CCDC70 (coiled-coil domain containing 70)
- FST (follistatin)
- GJD2 (gap junction protein delta 2)

Decreased expression (53):
- DYNLT3 (dynein light chain Tctex-type 3)
- CLPX (caseinolytic mitochondrial matrix peptidase chaperone subunit X)
- HMG20B (high mobility group 20B)
- ANKRD10 (ankyrin repeat domain 10)
- TCTA (T cell leukemia translocation altered)
- PSMD2 (proteasome 26S subunit ubiquitin receptor, non-ATPase 2)
- MLLT11 (MLLT11 transcription factor 7 cofactor)
- HSD17B11 (hydroxysteroid 17-beta dehydrogenase 11)
- GLRX (glutaredoxin)
- ANXA2 (annexin A2)
- LDHD (lactate dehydrogenase D)
- S100A4 (S100 calcium binding protein A4)
- DNM1L (dynamin 1L)
- SGK1 (serum/glucocorticoid regulated kinase 1)
- CDK7 (cyclin dependent kinase 7)
- DHX29 (DExH-box helicase 29)
- PTPN4 (protein tyrosine phosphatase non-receptor type 4)
- MINDY1 (MINDY lysine 48 deubiquitinase 1)
- KHDC4 (KH domain containing 4, pre-mRNA splicing factor)
- IGFBP6 (insulin like growth factor binding protein 6)
- NRIP1 (nuclear receptor interacting protein 1)
- ATP1B1 (ATPase Na+/K+ transporting subunit beta 1)
- MAGEA12 (MAGE family member A12)
- FASN (fatty acid synthase)
- DDIT4 (DNA damage inducible transcript 4)
- FAIM (Fas apoptotic inhibitory molecule)
- CISD1 (CDGSH iron sulfur domain 1)
- RPS5 (ribosomal protein S5)
- ASNS (asparagine synthetase (glutamine-hydrolyzing))
- PDCL3 (phosducin like 3)
- LOC100533997 (MAGEA10-MAGEA5 readthrough)
- RBM7 (RNA binding motif protein 7)
- ECD (ecdysoneless cell cycle regulator)
- INSIG1 (insulin induced gene 1)
- CBR1 (carbonyl reductase 1)
- TAC4 (tachykinin precursor 4)
- COL6A3 (collagen type VI alpha 3 chain)
- CRYZ (crystallin zeta)
- ECSIT (ECSIT signaling integrator)
- MPC2 (mitochondrial pyruvate carrier 2)
- OXSR1 (oxidative stress responsive kinase 1)
- CGRRF1 (cell growth regulator with ring finger domain 1)
- AGPS (alkylglycerone phosphate synthase)
- SESN1 (sestrin 1)
- MAGEA4 (MAGE family member A4)
- ITCH (itchy E3 ubiquitin protein ligase)
- TMEM135 (transmembrane protein 135)
- PSMB3 (proteasome 20S subunit beta 3)
- UBXN7 (UBX domain protein 7)
- MX2 (MX dynamin like GTPase 2)
- ZMYM2 (zinc finger MYM-type containing 2)
- NEFL (neurofilament light chain)
- GRWD1 (glutamate rich WD repeat containing 1)
